Organism: Homo sapiens
Source: BioGRID ORCS
Library: Avana (CRISPRn, knockout, Cas9)
Format: Pool, negative selection
Genes scored: 17670
Analysis: CERES
Hit criterion: Score.2 (FDR) < 0.05
Study: Meyers RM (2017), PMID 29083409

Hits (1834):
SS18L2, FARSB, POLR2L, MED30, RAN, EEF2, AIRIM, ATP6V0C, RPL12, PSMB6, POLR3H, SRSF2, NELFB, RPL9, BUB3, GEMIN5, FAU, EXOSC4, KPNB1, PSMD14, ATP6V1B2, CIAO1, YRDC, RPL4, RPL23,
TBC1D3C, LUC7L3, WEE1, NOC3L, RPL37, RRM1, OSGEP, SARS1, ZMAT2, PSMA6, YARS2, HAUS5, TUBGCP2, POLR2J, WDR82, MED11, PSMB3, KIN, EIF4A1, SOD1, DDX42, VPS25, EIF2S1, DPAGT1, NIP7,
LTO1, RPS6, WDR77, MARS2, MMS22L, PSMA1, CHAF1B, DBR1, PSMA3, RNGTT, CDC45, RSL24D1, MYC, SNRPD2, TAMM41, KIF11, GINS1, LRR1, PAK1IP1, RPS29, DAD1, DDX49, CDC123, TINF2, CDC27,
SPC24, TRMT112, EIF2B3, CDC23, CCT3, PSMD4, RPS20, COPB1, GINS2, UTP4, RAE1, PPWD1, ANKLE2, RNPC3, AARS1, ELP5, DDX56, DTL, RPS13, LONP1, ZBTB11, MRGBP, SUPT6H, PLK1, DHX37,
DDB1, VCP, RPS11, POLR2A, HAUS1, PSMG4, ESPL1, PCNA, SRSF7, SNRPE, NFS1, ALG2, SNAPC1, RPL31, MASTL, RPS8, TPX2, TIMM10, EIF5, CENPW, CDC7, SNRPF, PMPCA, CDK7, MRPL21,
NCAPG, CCND1, PRELID1, NHLRC2, SPC25, TXNL4A, SNRPB, TBCB, SF3B3, CDCA8, LYRM4, GTF3A, STRAP, RPLP2, H3C15, RPS9, RPL18A, MCM2, POLR2I, PELP1, ETF1, SUPV3L1, POLR3A, EXOSC6, NCAPG2,
RFC3, RPL36, SNRNP200, RPL27, PSMD7, POLR1C, GUK1, WDR18, POLR2E, PSMA5, SNRPG, CSNK2B, RPL35, PRPF19, PMPCB, SNAPC3, RPL10A, MNAT1, POLR3K, TUBB, RPS15A, RBM22, CDC5L, PRPF6, DDX41,
HSPE1, TOMM40, PSMB5, EEF1A1, EIF3E, NARS1, SF1, RPP21, PSMA7, RPS16, WARS1, CCT4, XRCC6, SYS1, SSU72, POLE2, ELOB, DPH3, WDR43, RBM25, NOP16, SNW1, NEDD8, YARS1, LETM1,
RPL18, PRC1, CDK1, RPL11, PSMB4, SF3B4, MTBP, RPL8, GTF2A2, SRSF3, DONSON, ATP6V0B, EIF3G, ARMC7, EIF2B2, CHMP4B, EIF1AD, MIS18A, MPHOSPH10, AFG2A, SF3A1, PDCD2, RPS3A, SNRPA1, SASS6,
POP5, MCM5, NCAPD3, SYF2, SMU1, RPL27A, CHEK1, SRSF11, RPL23A, EARS2, COPS5, DNAJC17, TBC1D3H, RPS3, PDRG1, PFN1, RPL7, RACK1, UFD1, PSMC5, SCAP, BRD4, OIP5, UBL5, CINP,
ATP6V1A, ARIH1, RUVBL1, MRPL15, NOP9, MRPS22, CPSF4, EXOSC8, BIRC5, THAP1, INTS11, RRM2, KARS1, COPA, SAP30BP, SOD2, TRAPPC4, NCBP2, PRPF38B, DTYMK, PRPF38A, ZNF830, ISCA2, BRF1, WBP11,
RPAP2, RUVBL2, COPS6, SUPT5H, PSMA2, NRDE2, SLU7, SNRPC, MVK, RPL24, SFPQ, RPS17, RAD21, DNM1L, RPL32, PPA1, TIMELESS, NEDD1, SAE1, INTS3, LSM2, GPN2, RPS25, GPN3, DHX15,
DNAJC9, UTP3, PDAP1, TXN, TAF8, RPS19, RPLP0, MRPL27, PSMD3, CDC16, CLTC, BRF2, NOC4L, DCLRE1B, ZNHIT2, DDX24, URB1, BUD23, RSL1D1, MED6, SNAPC5, UTP15, KRABD5, RPL3, ATL2,
UBE2N, ORC6, TAF6, EIF3H, PRPF4, NOL10, DUT, LSM8, GTPBP4, KIF23, TARS1, PDCD11, RRS1, RPS18, MRPL43, ACTR1A, CFAP298, NACA, PRPF31, PCBP1, PPP1R10, ERCC2, DR1, HSPA14, SAP18,
PFDN6, SMC2, RPS24, EIF3A, GAPDH, PFDN2, CIAO3, SNRNP25, PRMT5, RAD9A, ALDOA, COPB2, HSPA9, NDC80, FCF1, CNOT3, GTF2B, NUP93, MAK16, PABPN1, HNRNPK, POLR2B, RPAIN, SNRPD1, ELP2,
RPS27A, DHPS, FNTB, AFG2B, PUF60, TUBG1, AURKB, MED22, NVL, BMS1, XPO5, WDR55, ANAPC11, MRPL12, PSMD1, NUP43, RPL5, SF3A2, CHERP, ZPR1, RABGGTA, SRP14, TRIAP1, TONSL, U2AF1,
RPL34, BUD31, SMC4, ECD, PPP4C, CCDC86, SPCS3, YJU2, TAF5, DDX54, TMA16, MTPAP, HYOU1, TRNT1, DENR, RPL37A, WDR75, RABGGTB, POLR3B, ATP2A2, POLR1A, ISCU, CRCP, MMS19, MCM4,
PHF5A, NOP56, NUDT21, GRPEL1, CDT1, SBDS, PSMD11, NSF, DMAP1, CHMP5, RPS28, MRPL10, ELP6, RFC2, RPL26, WDR12, TOP2A, EIF3F, HARS2, AQP7, SF3B1, VHL, AURKA, AARS2, SENP6,
SCD, DCTN6, SEC13, AP2S1, ACTR2, CPSF2, ROMO1, COA7, SNAPC2, HEMK2, XPO1, WDR74, SCFD1, TBCC, ARGLU1, PLA2G10, CHCHD1, BUB1B, SHQ1, RPF1, SRP54, THOC3, INTS6, EIF3CL, RPP40,
DHX33, PAFAH1B1, NDUFAF8, CTCF, TANGO6, SACM1L, NOP58, RPA2, MRTO4, PWP2, ELL, CEP43, NUF2, PRMT1, TUT1, HNRNPC, MRPS16, NDUFB8, NDUFA8, KIF18B, GARS1, ALG11, DDOST, PPA2, CENPK,
ZMAT5, POLR2D, ECT2, RCC1, SNRNP27, SNRNP70, CYC1, KANSL3, MAD2L2, PSMC3, SPOUT1, CKAP5, ARL2, RACGAP1, SRP72, THOC7, TRAPPC1, HNRNPH1, MAT2A, MRPS23, POLD3, WDR7, PPP1R8, MRPL57, SRSF1,
NMT1, CDC42, NFYC, XAB2, ATP1A1, TRAPPC3, CEP192, DDX55, PELO, YKT6, C19orf53, HARS1, TMX2, UBTF, EIF3B, CDC20, TTC27, UTP20, RBM14, MRPL2, NHP2, UBA2, ACTL6A, USP36, MIS18BP1,
TRRAP, ZNG1B, CSE1L, CLNS1A, HAUS6, MDN1, TMED7, COPG1, CSTF1, MRPL33, TBCA, SOX10, ATP6V1F, OSTC, DNM2, MRPS6, RRP12, AFG3L2, MRPL49, SLC25A3, NDUFS5, INTS4, NUP133, SKP2, LSM3,
INTS7, SF3B5, PPP1R2, SNUPN, MOCS3, WNK1, BYSL, SERF2, CIAO2B, FBL, ANKRD20A2P, SDE2, EXOSC10, DDX47, CUL2, NDOR1, RBM17, MARS1, DDX18, NIFK, UBE2M, ANAPC4, TFAM, FMC1-LUC7L2, POLR2C,
UFM1, NSMCE3, CENPN, NPLOC4, POLR1F, RPA3, THOC1, CCDC174, COX15, PRPF8, RCL1, TAF7, ST20-MTHFS, MED8, NAE1, IPO11, SMARCA4, FPGS, SRBD1, CHMP2A, MTREX, ADAT2, COASY, NELFA, GRWD1,
RBBP5, EEF1G, HSPA5, SRSF6, TAF1C, CDK9, TPT1, RPL19, NOB1, XRN2, PSMD13, TTI2, ARF4, RBM8A, MED4, CHD4, RPL7A, DHDDS, PDS5A, GTF2E1, DHX8, DDX21, RTCB, MRPS12, XRCC3,
PTBP1, MRPL55, ABCE1, NDUFB6, SNU13, PSMC6, UBIAD1, MFAP1, WDHD1, TPI1, QARS1, DYNC1H1, GPN1, SLC7A6OS, PSMG1, IMP3, POLR1E, SGF29, GNB1L, RPS14, WDR46, DYNC1I2, GINS3, TMCO6, CWC22,
PSMD6, MED28, ALG1, CHCHD4, NAF1, ADSL, PSMA4, ACTR6, RPA1, TOMM22, HEATR1, VMA22, NUBP1, PRELID3B, ATP6V1G1, SMARCB1, PAM16, TERF1, PPIH, RPUSD3, URI1, CENATAC, SEC61A1, KTI12, RPS15,
INTS9, GEMIN6, SSRP1, PSMG3, INTS5, NUCLEOLIN, BRIX1, TTI1, CENPA, PPP1R11, RPL17, PHB2, CYB5B, SMC3, YY1, ATP5F1B, SPDL1, GNL2, BORA, MZT1, PAXBP1, PMF1, U2AF2, VMA12, AK6,
ZNF574, RTEL1, CHMP6, LSM7, SDHD, PPAN, TCP1, PGS1, CCT2, MDM2, UPF2, CTNNBL1, MRPS11, PPP6C, FAM86B1, NLE1, RPL13, CDAN1, PGD, MRPL51, CRTC3, H2AC20, FIP1L1, SLC39A7, SRPRA,
CRNKL1, TSR1, ATP5F1E, TADA3, MTG2, NSL1, ANAPC1, RMP64, RPS19BP1, TARS2, INTS10, MCMBP, IARS1, SMG1, NUS1, LSM4, COPS8, DARS1, FERMT2, OR4F4, EMC3, NOL9, TPR, EXOSC2, AP2M1,
PSTK, ATP6V1E1, UQCRC1, POLE, IPO9, VARS1, ZBTB35, RBBP8, RRP9, FBXO5, RPS5, PSMG2, NR2C2AP, MTOR, FXN, CDC6, TARDBP, CMPK1, DICER1, NAT10, CCNH, ELP3, CSTF3, RRN3, RPL7L1,
RPE, HMGCS1, VARS2, UQCRB, USPL1, PTCD3, ESF1, NPB, CRKL, ZNHIT3, RPS2, METAP1, TIMM44, MRPL4, ARCN1, CPSF1, CCNA2, ATP1B3, KLF16, EIF3M, SART1, BANF1, TTK, KIF18A, NAA15,
PPP1R12A, SEPHS2, YEATS4, DET1, HLA-C, RPAP1, INTS12, RFT1, EPC2, COPE, EXOC5, MRPS24, KRR1, PALM, NOL6, DCTN5, TOP1, ERH, EIF3I, MRPL38, TOP3A, EIF2B1, MRPL53, GBF1, PCBP2,
COA3, DCTN3, RPL6, RNF8, TEDC2, RBM39, NOP14, ILF3, NOP10, NOL8, POTEG, U2SURP, CMTR1, COPS4, DHX9, UBA5, CHAF1A, SERBP1, TSG101, MRPL32, CXXC1, GPHRA, NUDC, DPH6, VMP1,
DNAJC11, EXOSC3, LSG1, EXOSC1, EBNA1BP2, RPP30, TRAIP, MRPS7, ATP5ME, ARL4D, URM1, TADA2A, NAPA, NAA30, RPP38, VPS33A, IK, SBNO1, UBA3, WDR1, USP5, SRSF10, GLRX5, TNPO3, GET3,
IMP4, CYCS, VPS18, HDAC3, TFRC, PPCDC, SETD1A, UQCRC2, CUL1, SMNDC1, PFDN1, TSEN54, MRPL54, TSEN2, POLR3F, NMD3, NOP2, TOMM20, RNMT, MRPL41, DDX20, MAX, TEDC1, MTG1, AAMP,
RCC1L, MED17, HINFP, SMG6, CLP1, MRPL58, GINS4, UQCRH, PI4KA, RFC5, RRP15, H2BC13, DDX27, NCAPH2, PSMC2, BTF3L4, PRORP, MRPS9, PRIM1, BOP1, PHB1, COX18, FANCF, FEN1, POLR2G,
RPLP1, FIS1, MRPS2, GLRX3, SMN2, MED19, DDX51, SINHCAF, XRCC5, EFTUD2, NAA50, MRPL3, ANAPC2, GSPT1, DNAJC8, HSPD1, CTDP1, MED1, SPCS2, SRF, IARS2, COA6, DYNLRB1, CAPZB, HAUS8,
HNRNPU, RAD17, POLRMT, TAF10, METTL16, IPO7, NAPG, HMGCR, NXF1, TMED2, USP7, NOTCH2NLA, ERAL1, COPS2, MSTO1, SNRPD3, SNRNP35, SRFBP1, CRLS1, GFM1, SNF8, PPP2R1A, CIAPIN1, CDK2, DDTL,
SUPT16H, NOP53, KDM2A, MRPL16, ILK, COQ4, PALB2, VPS13D, LRP1B, CENPH, NAA25, MRPS5, E4F1, TRAPPC11, CCNK, RPS7, TRAPPC8, PNPT1, DCTN2, ILF2, SLC35A1, WDR48, TMEM258, MRPS21, POLR1H,
RPL29, ISY1, MYBBP1A, RBM19, ZNHIT6, TMEM127, EFL1, PSMB7, USP8, RPL14, EIF4A3, GTF3C6, KIF2C, NOC2L, SDF2L1, PGAM1, H2AX, PAXIP1, RIOK2, RBM48, DDX10, MBTPS1, EIF6, GTF2E2, ZNF283,
AHCY, SLC38A2, FOXK1, TERF2, MED26, RPN1, BRCA2, VPS41, PPP1R15B, PES1, INTS8, TIMM23, ATRIP, FAM25G, COX10, PCID2, ATP5F1C, NSA2, METTL14, COX5B, TTC1, KAT8, GTF3C5, ACTR10, TUBGCP5,
TICAM2, POLG, LARS2, GSTT2B, CDK11A, PAF1, PDCD6IP, KRI1, RIOK1, WDR70, RRP7A, ATIC, RNF14, NCBP1, NOL12, EIF5A, SF3A3, LRPPRC, NSMCE1, ALG14, MRPS35, RNF20, SEM1, MED9, ZBTB17,
MRPL28, SNRPB2, EPRS1, UBC, PPIL4, CENPP, MRPL18, POP1, SEPSECS, TUBE1, QRSL1, TRPM7, PRPF40A, EXOSC5, TBCD, CNIH4, FOXD4, HAUS3, GEMIN2, CDC26, HAUS4, RGPD6, SART3, FARS2, EIF3J,
SKA3, RAC1, MIMS1, NCAPD2, TPH2, POLR1B, SAMD4B, AKIRIN2, RPP14, GTF2H4, COPS3, SRP68, VIRMA, SYMPK, RBBP6, RPS23, COX17, POLR2K, EIF2B5, HYPK, ORC1, MRPL35, CEBPZ, TWNK, PSMB1,
MCM3, ATP5F1D, GFER, CTU2, METTL1, TP53RK, HNRNPM, SDHA, COG3, PKMYT1, HIRA, RBM28, NUTF2, RBAK-RBAKDN, ABCF1, TIMM17A, ZMYND8, SUGP1, RPN2, CHTF8, VRK1, METTL17, SMARCA5, MCM7, DDX23,
NDUFAB1, MRPL14, TOPBP1, BCS1L, UBE2I, SOX9, TRNP1, NDUFA6, ZNF217, MRPS27, TUBB8, POLD1, PHAX, NUP88, TRIT1, LENG8, HMGA1, BOD1L1, SGO1, RRP1, PPP2CA, MED25, MRPS34, ZC3H18, NUP205,
MRPS31, AHCTF1, YBX1, CCT5, POLR3C, GTF2F2, EEF2KMT, POLR3E, RPL15, MVD, TLCD3B, ATP6V1C1, MYO1H, SMG5, ISG20L2, TIMM13, COX4I1, ELOA3BP, ELP1, CNOT1, UBE2L3, DNM1, NDUFS2, PTPN23, ATP5MF,
DPH5, PHF12, MRPL9, ATP5PB, SMG8, GOLGA8K, RPS27, PTK2, POLR3D, NAA35, FNTA, HK2, DNAJA3, POC1A, GGPS1, COX6C, GMPS, ADRM1, FARSA, RTRAF, PTPMT1, MYBL2, SEH1L, RPUSD4, TMED10,
COG8, UTP18, TTC4, EIF4B, CENPC, LCMT1, FASN, TMEM41B, PIK3C3, KHDC4, MZF1, MRM2, NAA20, ACIN1, H2AZ1, WDR5, TELO2, SNIP1, PPIL2, OPA1, PRAMEF17, SETD2, DOCK7, NRBP1, TIPIN,
INCENP, FDX1, ACLY, EIF1, TICRR, ZEB2, MRPL36, CDC40, ZCRB1, SUPT4H1, EXOSC7, TKT, TBL3, PDCD6, ICE1, GET1, CDIPT, SKP1, CACTIN, H2BC11, GEMIN4, URB2, KIF15, SLC7A5, HAPSTR1,
ZWINT, BUD13, BTF3, COQ5, ZNF511, CENPT, TRUB2, CARS1, IPO13, ANAPC5, SLBP, RPRD1B, PPP2R3C, BRCA1, NDUFA2, SNAP29, PRPF3, CCP110, SIGLEC14, ACO2, TUBGCP4, LIMS1, SNRNP40, NUP35, ESS2,
SDHC, UTP23, PPARGC1B, RPS12, NOLC1, WASHC3, NUP85, NUP107, RBM42, FDXR, MRPL17, DPM1, GLE1, MRPS10, BUB1, SUMO2, NSMCE2, H3C13, GEMIN7, ZFC3H1, LIAS, DLST, YEATS2, ATP23, SLC25A22,
PWP1, SRRM1, RAD1, GMPPB, NDUFB10, PLRG1, NDUFB7, NSMCE4A, HDAC4, EIF4E, EPN3, ELAC2, GPS1, LMOD3, MRPL20, MIPEP, TUBD1, TFIP11, ARPC4, CHMP7, CRTC2, WDR25, GCN1, PKM, RBX1,
H2BC4, DNTTIP2, ATR, USP10, RUMY2, NRF1, METTL3, MTRNR2L8, ATF4, HNRNPL, KRTAP4-2, COP1, DIS3, TRMT5, PIK3R4, RPL26L1, POLA2, PTPA, GTF2H2C, NFYB, RNF4, RTF1, PRKRIP1, TIMCC, FAM32A,
NDUFB4, JAZF1, SEC61B, PPAT, PYROXD1, ZNF816-ZNF321P, C1QTNF4, MRPL39, DRAP1, EIF4G2, PREB, CCND3, YPEL5, DPY30, GAR1, CPAP, ATXN7L3, PEX1, ARPC2, HHEX, RPL41, NKAPD1, NUBP2, LRRC37A3, MRPL44,
ZNF687, MFN2, RINT1, PSME3, RPF2, EIF2S2, MRPS18B, SARS2, PSMB2, CAP1, ATP6V1D, CYB5R4, KIF20B, NDUFAF7, ORC4, ZBTB24, MEPCE, SDHB, ANKRD49, GTF2A1, MRPL45, COPZ1, IRS2, MRPS25, TUBGCP6,
MED18, STIL, PSMC1, SYNCRIP, CLSPN, KAT5, MST1, COX6B1, TTF1, BAP1, TPRKB, DOHH, CPSF3, PYURF, REEP1, FRG1, WDR3, UBE2H, FMO1, DRG1, TCOF1, OR2T5, INTS1, SON, CTPS1,
PCF11, RAD51D, SDHAF2, NDUFAF3, UNC45A, PET117, VPS51, LINC03124, DHX36, MICOS10, ALYREF, LTB4R2, DIDO1, RPL38, TAF5L, MCL1, PSMD2, WWTR1, WAPL, LSM11, AASDHPPT, PRKAR2A, H2BC14, TACC3, PPME1,
DCTN4, FOXRED1, SLC25A26, CDC73, USP37, NOL7, NUP62, ANKRD17, NUP214, UQCRFS1, DNAAF10, HSP90B1, DYNLL1, LTV1, RTF2, TRAPPC5, CWC25, NBPF3, SPRR2G, PNKP, MTRFR, SURF6, CCT8, DDX28, NELFE,
LAMTOR3, ACTB, MRPS28, TSLIG3B, DDX6, BDP1, VEZT, HSPE1-MOB4, ITGA4, COX7C, IFT70A, COX5A, RPTOR, RNF40, CFDP1, GSK3A, MRPL34, TRIM49C, CNOT9, SEC16A, CHORDC1, CCDC85B, MCM3AP, DHFR, PPIA,
RPL28, ERCC3, CPOX, BORCS7, PPP4R2, SPTSSA, TAF2, AQR, WDR24, CTBP2, POGLUT1, USP39, NBAS, CNOT2, NDUFC2, ZNF407, PRRC2C, DDX11, ARFRP1, SEC61G, EP400, CDS2, FNBP4, SUGT1, GSDMA,
MLST8, GTF2H3, TAF3, SNAPC4, TAX1BP1, PRPF18, LIN54, POGZ, REV3L, ANKRD52, STX18, MAU2, ARHGAP11A, TADA1, INTS13, NPIPA1, DPY19L2, FOXL2, RTTN, TMEM243, CCDC59, HAMP, CWF19L2, IDH3A, RBBP4,
TUBGCP3, TXNRD1, VPS72, NDUFA9, XRCC1, UBE2D3, TNXB, MRPL50, HEATR3, PXN, RBM33, TIMM9, PKD1, B4GALT5, TIMM29, TUB, RARS1, SIVA1, INO80B, AHCYL1, RPSA, ALG1L1P, BRAF, COG6, PNO1,
SFSWAP, UPF1, ZNG1E, 729574, ZDHHC17, DDX52, DPF2, GGTLC2, KDM8, MRE11, THAP12, UQCRQ, FOXD4L6, DOLPP1, ZNF254, RMND5A, SMC6, SMARCE1, NCAPH, ITGAV, LENG1, TAF6L, FCGR1BP, ARHGAP11B, EIF2B4,
TBCE, NSUN4, CCNL1, LRRC8D, GTF3C1, GNL3, C1QBP, PPP1R7, ELMOD3, TAF1B, DAP3, NPIPA5, MRPL13, PUM1, NPEPPS, TLN1, RFC4, MRPL19, SAMM50, PLK4, ZNF622, MTRF1L, NDUFC1, NBPF11, CCT7,
VCL, NDUFA10, TUBA1C, GOLGA8N, MYRIP, PDE4DIP, POLG2, IRF4, CDK6, MXRA7, ICE2, TM9SF2, MRPS18C, CPSF6, MIS12, GAK, NDUFS7, LSM12, SPATA2L, MAD2L1, TIPRL, ATXN10, KLC2, MTMR9, LST1,
TEPSIN, ARHGEF7, ZNF492, CENPE, RAD51, DDN, KXD1, SNAPIN, C8orf33, RNASEH2A, MCM10, FDPS, SLC39A10, TSEN34, DCAF4, RBFA, ZNF506, VPS35, HMGB1, FLII, LSM6, EXOC1, POLR2H, VPS28, RNPS1,
MRPL40, GTF2H1, SF3B2, CAND1, TRAPPC14, HUS1, MLH1, TFAP2A, CEP85L, ARHGAP1, TNFAIP2, GATC, SSBP3, PABPC1, INTS2, INS, NOL11, FRG2, SELENOI, TRMT10C, ARMC5, DGKD, UBR4, OR7G2, NDUFB3,
KNL1, H2BC3, ZFP69B, RHOA, ERCC4, FAM180A, KNTC1, NDUFS3, ARGFX, RBKS, COG2, TRA2B, TAF1D, KGD4, ZFR, PGM3, TRIM54, ACD, RAD51C, RNF168, DNAJC2, STK35, PDE12, DOLK, NDUFV2,
PLEKHB1, CHRNG, MCM6, TRMT61A, TYMS, PFDN5, UBE2Q1, MED20, SIN3A, METAP2, GSTA2, CARS2, COQ7, LCE1C, NARS2, FAM120A2P, CASC3, DUOXA2, COPS9, GTF3C3, TGIF2-RAB5IF, BCAR1, H2BC18, TTF2, ANAPC10,
PSD4, BARD1, ACTR1B, GLMN, FKBP3, IPPK, INTS14, PSMD8, CTDSP2, MAPK1, TM7SF2, UBFD1, E2F1, HSCB, XRN1, ARPC3, SLC3A2, CMAS, PPP1CB, POLE4, NGLY1, EIF4H, TNFRSF12A, EXOSC9, H2AC12,
MRPS30, STT3A, INTS15, EMC4, CCDC78, TIMM22, CTDNEP1, L3MBTL1, RPIA

Screen: Cell-essential genes in K029AX
To identify gene hits at an FDR < 0.05, ORCS estimated FDRs for the CERES Avana dataset using customized gold-standard positive and negative sets of genes. The custom positive set included genes essential in at least 90% of cell lines in both the CERES Avana dataset (PMID:29083409) and the 10 lines included in Bertomeu et al. (PMID:29038160). The custom negative set included genes essential in zero cell lines from one of the two datasets and in <=10% of the other dataset.
Cells: K029AX (Melanoma Cell Line)
Setup: Timecourse, 21 Days
Phenotype: cell proliferation
